Gene set: CRCGN012_HEPG2_24H:O06
Species: Homo sapiens
Database: Harmonizome dataset Carcinogenome Chemical Perturbation Carcinogenicity Signatures
Description: geldanamycin 0.62 um perturbation at 24 h in HEPG2 (Carcinogenome)
Set type: small molecule perturbation
Association: gene-small molecule perturbation associations by differential expression of gene following small molecule perturbation
Measurement: gene expression by L1000 assay

Increased expression (1000):
CDPF1 P4HA2 ATP11B HSPA1A TIMP2 H2BC21 ABCC5 UBE2L6 LCN2 RAB11FIP2 MSRA TM9SF2 UBQLN2 DUSP14 CDK7 GSTZ1 HSPB1 BAG3 FOXJ3 ASB7 ABHD4 NOTCH1 FOXO4 CYTH1 FAM20B
NUDT9 PRR15L BNIP3L LOC122526780 TXNL4B GOLT1B LOC124907782 CLPX GDPD5 HERC6 TNIP1 TP53BP2 CARMIL1 TXLNG CXCL2 DHRS7 VAV3 PRKCD CHMP6 EED TBC1D22B DNM1L TM9SF3 PTPN1 NR3C1
PPP1R13B FASTKD5 BAHD1 FBXO7 TERF2IP YPEL5 PLA2G2F ZFHX3 STK10 MFSD6 CBR3 MYO10 P4HA1 H2BC12 CEP97 FBXL7 NHERF2 HTRA1 SFTPB EPB41L4A ZDHHC7 CGRRF1 HSD17B6 CCNK NDUFAF7
MYLIP DNAJC28 ZNF749 TAF13 UBXN7 FBXO11 HUNK RGPD1 CHRNA6 SMIM40 MYEF2 NCOA3 GPATCH8 TIMM22 GABPA PTK2 CDC50B GNAI1 EFCAB14 ETV3 TMEM109 ZNF345 INPP4B NDUFAF5 ZNF254
RGS20 METTL16 ZNF16 IST1 DSTYK MTRF1L GRIN2A ZKSCAN4 ZNF780A PHAF1 RFX3 SLC35F5 SPRYD7 CYCS CYSLTR1 ZNF362 THSD4 BTBD7 ZNF350 PDLIM1 PAK4 IMPG1 TMEM127 RTF2 OBP2B
LAP3 IL3 ZFX ZIC4 CYSLTR2 WASF3 MCHR1 BLCAP FLT4 SHB NCK2 SARAF CTNND1 STIMATE PHACTR2 CCNA1 GTPBP8 PLEKHA2 MERTK MED6 AP1G1 PTTG2 PTTG1IP ZNF132 ZNF394
STEAP4 AFDN TRAPPC6A LGALS12 YTHDF1 KRTAP9-9 DGKE MAGIX CAB39L STYK1 CWH43 ZSCAN9 PKD2L2 ZNF780B GTF3C4 ZNF549 ZNF214 CFAP43 PSMB8 ATP2C1 ENTPD5 DENND2B ORC4 ANO2 MBTD1
CASS4 MAP7 PSG2 CTSD PURG TMEM156 TUFT1 GABRA3 TEX13A ZNF675 ZNF157 FSTL4 MTCH1 CNTN5 ZNF550 BCL2L11 SYTL2 PPP4R3B DYRK3 ZSCAN2 PARD6B LRPAP1 PRSS23 TMEM212 GNGT1
ZKSCAN8 KIAA0408 ZFP69B TAS2R9 ADRB2 HAPSTR1 PPP2R5E HMGCR GPATCH2L AKAP5 FBXW11 BCAP31 GEMIN8 PEX11A SCARB2 SMNDC1 SGPP2 ELAC1 GRIA1 PLA2G4A IL1B MACO1 AP4E1 PRKAA1 PRDM13
PCDH7 SYN3 TMCO1 NSDHL COBLL1 MTMR12 FZD1 SHROOM2 PSMC1 ARMCX4 OSER1 H1-5 INSL5 EIF4A2 PACS1 DNAJA1 SPACA1 IMPG2 HHAT RIC3 CD59 KCTD20 USP7 ATG10 SCRN3
EPHA3 TENT4A ATXN3L ZNF250 SSTR2 OR2W1 BICDL1 OPN1SW PPP2R5A NRXN3 ATP1B1 ZNF391 FRS2 ZBTB3 PTMS TIGD6 OR51E2 COL2A1 PRKCH RBBP5 GLP2R LAPTM4A TLR3 MC5R SBSPON
OR2J3 ZBED8 WT1 ROS1 VHL POU1F1 BBX CDC25C HSP90AB1 TACR1 TXNIP ZNF585B MAP3K13 ARMC9 PCLO PDE12 GABRG3 TRIM49B SPATA17 ELMO2 HMHB1 CNOT8 ZNF493 WDR48 GLRA1
TLL1 NIPAL3 RNF103-CHMP3 ZNF343 ZBTB7C YY1 ZNF225 CFAP68 FOXD2 ADAMTS8 ZBTB33 SPICE1 CDKL1 RIPK1 UCP1 SPTLC2 SLC5A4 MLNR SCGB1A1 GTF2IRD2B TANC2 NOX3 TMOD3 THAP9 GFOD1
NPVF SLC11A2 TACR2 ZNF660-ZNF197 RNF114 KCNA4 DNMT3A CACNA1C IGSF3 IL17F PRDM9 ZNF37A PDE6C F9 KLRB1 OTUD7B BTC HOXB13 ATP9A HOXA2 KMT2D EYA1 H2BC14 PYGO1 PBOV1
ASIC2 ADGRF1 CCDC186 PAPOLB RALB NFKBIE FPR3 TACSTD2 GLRA3 IPO13 GTF2I FCN2 SNX13 MON1B ZCCHC2 ACOXL KRTAP1-3 PSG3 USP6NL CEBPD RAD21L1 B3GALT5 SEMA3D B3GALT1 ZMYM5
IFNAR1 TMEM50A ADRB1 EXOC6B GPR50 ATG2B PHC3 JADE2 PRKX MMAB ZNF682 AHDC1 FUT1 MKRN3 KCNB2 AUTS2 FEZF2 GABARAPL2 PHKA1 SLC8A1 LUZP2 REPS2 EHF ZNF674 DRD1
JUP HCRTR1 MED21 LPA PLCH1 AHSA1 RNLS LOXL1 TESK1 C5AR2 P2RX3 SLC35A1 ZNF227 SNW1 DDB1 GADD45G NEU2 PLEKHO2 DBF4B TFAP2A SLC35F2 CACNA2D1 IFNA5 IFNA6 HECA
ZNF667 RASSF8 IFNA2 PGAP3 RAB27B OR2B2 TBR1 LRRC31 TEX12 LCOR PDE5A ANKS1B DDI2 OR3A2 ANO3 EXO5 PFKL RAB30 HSPA1B HABP2 BCO1 MEAK7 SH2D4A SLC15A2 BEST2
COL4A6 CD200R1 KCNV2 JPH2 ITGB6 NIBAN1 RIPK4 DRD3 R3HCC1L CPB1 MAGEB1 FBXO22 MEST RERE CCR3 KHDRBS2 PAFAH1B1 VN1R1 GID4 OTULINL ITGA8 HSD17B11 SLC28A3 SBDS RAVER2
SIX3 KRT86 MTMR1 DLGAP1 PTPN21 ZNF154 PRCP SETD2 GCNT2 GCNT4 ZNF471 P2RY10 RFPL1 NRDE2 NACA2 PNRC1 SPRING1 KLF3 UNC13A ACTR8 FOXE3 PDE4D PRMT8 PDE6H MYH15
LATS1 ZNF286A POU6F2 ST7L CD160 ZNF263 OR1A2 IFT54 FABP2 SLC25A36 ZNF440 P2RX2 BAMBI CPLX3 B4GALT5 NMBR CA7 KNL1 ERP44 MS4A12 OLR1 SELENBP1 BMP3 HACD3 IKZF2
PTPN14 IL2 ZXDB LRIT1 HSPA4 LMO1 PLP2 DNAJC3 ARHGAP11A CABP5 KCNH6 NEUROG2 H4C7 C8A NVL ZNF234 USP3 TMLHE DAB2 OR2J2 GCM2 THRB ELK4 ANP32D CDC40
PDE3A GRM8 YTHDF3 MMP2 ADH1A PARP1 CCDC121 ADAMTS20 STAU1 THNSL1 CHRNB4 FAM135A F2RL2 BCAM GJA5 SPAG7 IGF2R PDE7B CLDN8 NTSR2 BMP15 MBTPS1 SYF2 HSF2BP TMEM8B
VGLL1 SPOCK3 CNTNAP3B ASXL3 SCAI STS GPR161 TRPC5 ADRA1B ATXN3 YARS2 CPLANE1 RPE MAGEB4 LRRC49 SACM1L MBD5 ZNF571 PSG5 CYP39A1 CCDC25 PRRG4 MYH4 CREG1 CHST10
PIK3CA PROZ RAD51B BIRC2 MSR1 PLPP6 GP6 CYP3A7-CYP3A51P VGLL4 TNP2 GABARAPL1 ARMCX5-GPRASP2 ADGRA3 NDEL1 ACKR5 GPR85 GRIK4 MBOAT2 CAMK4 FOXB1 IL26 WDR33 RNF19A ZSCAN12 CYTH3
ADRA1A HOXB2 SLC15A3 DCAF13 SNX7 VENTX ZNF221 PLEKHF2 MMP13 SLC8A2 LOC124906280 DIAPH3 EPHA5 CNGB3 SPATA31C1 NUDCD3 POLR1F KAT6B SRD5A3 CACNB3 WDTC1 DCTN4 RAB40A CD5L SPO11
MAX ZNF407 TLX3 ELOA2 ARNT2 SLITRK2 KIF24 GRID1 EPN3 OCRL COQ8B BTNL2 TAPT1 OR2F2 EXPH5 MYO5A SOX1 HTR2C NPHP1 PSME4 RNASEL ONECUT2 OR3A1 PIK3CB VPS26C
AMELX KCNH1 NEUROG3 TBX10 RAD21 SH2D3C FAABTP KLHL12 MAGEC3 PHF14 RAB1A DDR1 PCDHB8 TAF7L TAS2R16 COL4A5 RASAL2 IFNA8 TNFAIP8L2-SCNM1 CTDSP2 TAS2R10 TAS2R7 DYNC1LI2 ZNF778 RAB6B
SLC30A4 TAAR5 SKP1 CYP2A13 MYZAP CDC14A CABP2 ADCY10 FUT9 TSC22D3 OR2H2 MTMR7 CENPI CCDC30 FGFR2 ZNF480 ATG16L1 LRAT RAB21 NLK MSI1 VPS50 VEZT KCNAB3 TMEM40
TBX1 NTN1 SNAP25 ZNF614 IKBKE SPIN2A MCF2L2 ZNF322 HSFX2 ZFAND3 CRELD1 MROH9 DYRK1A N4BP3 MSH3 NUMA1 PPIAL4H TACR3 NSD3 RABEP1 HS3ST3B1 G3BP2 IBSP MS4A2 SDCBP
TRPM6 NFATC4 AGBL3 CDK13 GPR45 MBTPS2 ZNF813 GLYAT MMP25 EPS15L1 GP5 NUAK1 RNF8 PTHLH TRPC6 DRC3 GNRHR OBP2A PDE1C ERG28 USH2A GUCY1A2 TTC9 FRMPD4 PPM1H
ACKR2 TMEM123 OCLN CYP21A2 MTM1 SLC25A30 ZNF10 IRX5 ZNF613 ATP8A1 CA4 VPS53 PRAMEF13 USP9X DCC VPS41 CFLAR GTPBP10 MED14 PACC1 WNT7B SRC KCNJ3 P2RY1 TBX5
GPR6 PRSS8 ADGB SORCS3 CRKL PIGC RNF103 FOXL1 GRM5 DBT SKIL PRKN FSCN2 PDE11A GOLGA6B POU4F3 KCNJ5 ASB4 P3H2 NSUN7 BSN ZFP2 SIX2 FARP2 ACTL6B
FOXD3 KCNMB3 SEMA6C CDY1 ONECUT1 GABRQ AMELY CORT CD22 MAP7D3 IFT38 ZNF80 SOX14 GHR CRYBA1 AQP8 PI15 PSEN1 ING4 AFAP1 DAND5 PLXNB2 ARL6IP5 AKAP6 GALC
IL1RAPL2 TNFRSF9 SFTPD LBR ERMAP EMX2 NUP160 PRKRIP1 NOL10 ZNF334 HMGCS1 EMC3 ZNF81 MAP1LC3B MECP2 TAF9B KLHL20 RCVRN HTR7 PSMA2 WBP11 RPE65 GBX2 CACNG3 QSER1
ARF4 ZNF235 TAS2R3 YEATS2 CDK17 GNAT2 CIRSR XCR1 HRH4 PRDX5 GRIN2B BBS9 KCNB1 TAF1 ATG14 KCNK3 GPR173 ZNG1A HNRNPH3 RGS7 OSBPL2 ATP2B3 TULP1 MTNR1A AVPR2
SNTG2 SOD1 PLA2R1 PATJ WRNIP1 DRC11 MAGI2 IFNA16 DIPK1A LOC124906741 DYNC2H1 ZNF304 RNF11 HCN4 IDS MOAP1 POU3F4 GPC5 LECT2 CYP2C8 KCNJ13 ALAS1 PITPNM3 TRPC4 HTR3B
YY1AP1 MAGEB3 PRKCI HES2 NCOA2 GNRH1 IKZF5 PRELID3A CDH12 EFNA2 SERPINA10 AMACR BRF2 UBE2J1 IL21R EDDM3B MKRN1 GRHL2 ATXN7L3B KCNN3 ADCYAP1R1 ZKSCAN3 KIRREL1 ZNF155 EPB41
ILRUN DGKB ZFYVE9 SLC20A2 EYA3 ACP3 PDGFD RTN4 MAP3K11 IL5 TNFSF15 PLA2G1B UGT2B4 SCYL2 NHEJ1 GPRIN2 FKRP TEP1 PCDHGA1 PYY IGF2BP2 MPZL1 CDK19 CCL1 ETS1
TAS2R8 STRN GABRG2 KRTAP2-3 RNASE7 KLHL7 PLEKHB2 GPR52 DCAF6 GID8 GRM7 CRX BRINP1 GPR32 PLA2G15 PDYN CAMSAP2 PSEN2 FNBP1 CRISP3 HOXD12 GAN CHST1 IKBKB TRIL

Decreased expression (454):
GALE, LDHD, CDC20, ZDHHC6, PYCR1, PPP2R3C, STUB1, SLC2A6, UBE3C, AMDHD2, ABCB6, TIMM9, C2CD5, ARFIP2, CNDP2, IER3, PLS1, MRPS16, TUBB6, DPH2, ETFB, CDK4, HEATR1, MYC, ASCC3,
SLC5A6, TCERG1, MRPL12, NFKBIA, DUSP6, CASP7, RUVBL1, TRIB1, PAFAH1B3, NUP85, SUV39H1, ANKRD10, PCK2, CCDC86, INTS3, NLRP2B, PSRC1, NIT1, CETN3, RSU1, DSG2, ZW10, RXYLT1, CHMP4B, IARS2,
HMGA2, ITGAE, CBR1, ADI1, PLEKHJ1, TLCD3A, ELAC2, SKIC2, PSMG1, RPP38, AGL, CDC25B, POLR2I, TCTN1, ADO, TSPAN4, ACOD1, GNPDA1, DECR1, AKAP8, UBE2A, NENF, AURKB, DAZAP1, DHX29,
PMS1, COG4, PIK3R4, DDB2, TXLNA, POLD4, IFRD2, SCAND1, TUBG1, GMPPB, HERPUD1, LSM6, ICAM3, MRPS7, TOP2A, STAMBP, ASF1B, PREB, NIPSNAP1, PUS1, CCNA2, ZBTB35, RPIA, RELB, PCCB,
FOSL1, ENOPH1, CCNB1, STX4, STK25, ACADM, GLRX, SLC35B1, AARS1, IDE, NCAPG2, CUTC, SRRD, OXLD1, WASHC4, ST6GALNAC2, PRKDC, POP5, FAM216A, TRAPPC8, PGAM4, CD320, NFIL3, SNF8, RRP9,
IPO4, PPARG, COA4, DUS1L, PCNA, LIF, LCMT2, JPT1, WDR12, AKR7A2, SUCLA2, DENND4B, NAT9, MSH5, BCCIP, PITPNM1, PLK1, SLC25A11, PPY, UBE2S, WDR43, TIMM10, SRMS, ENDOG, DDX39A,
DTYMK, NT5DC2, ALG6, NOC3L, S100A13, PEPD, FASTKD3, POLA1, PIGF, GTPBP6, TSNAX, GAA, PPIP5K2, TRIP6, FIS1, HOOK2, ORMDL2, CISD1, CENPX, PUS7, BIRC5, SLC39A4, DAPL1, DHRS2, EMC9,
RAP1GAP, TRAPPC4, TBC1D10C, PYGL, GMPPA, HAUS7, PPP3CB, MUS81, MINDY1, ATP5MC1, MRPL58, SLC50A1, SPG11, ARID5B, IBTK, ZNF593, AKAP11, STX10, SDF2L1, MSTO1, RRP12, SLC25A10, RIOX2, NUP107, LBHD1,
SACS, NDUFAF3, TIPIN, SLC30A9, NOC4L, EXOSC8, MDN1, NT5C, PPP1R14B, AXIN1, SEPHS1, TRMT61B, RFC5, TRIP13, BAX, NPM3, NDUFB3, SNRNP40, RPA3, MTG1, PAXIP1, TRAPPC12, VARS1, GPN3, SEH1L,
THAP7, CDC6, DHRS4, AK6, BAZ1A, ZPR1, PCYT2, EZH2, TP53I3, STMN1, CNOT9, PDSS1, KEAP1, NUP88, MCM10, THTPA, FGFR4, BCS1L, PFKP, POLE, FPGS, LSM2, PMM2, ERAL1, COQ4,
MICU2, MRPS2, SLN, CYREN, CEP55, VCAN, ABCE1, RFNG, SNX17, ASPM, LRFN4, TBC1D31, SLC25A46, FABP5, CYBC1, PXMP2, ENTR1, GDF15, CDC45, ASCC2, SMPD2, COA3, MRPL17, LOC128031832, POLR3K,
TRMT13, MTREX, SERPINE2, MRTO4, ADSS2, TSKU, ECH1, INTS6, MAPK13, CARS2, EBNA1BP2, QTRT1, PDCD11, AGMAT, GCDH, RFC4, SLC7A5, TELO2, EGR1, UCHL5, MRPS31, TRMT2A, KIF14, MST1R, TMCO6,
NLRX1, CDCA8, STC2, MYCBP, PSME2, NCLN, HMGB2, CDKN3, MYBBP1A, POLR1G, RMI1, PAGR1, BOP1, ABHD6, NDUFS8, ZNF232, DERA, CHST2, MAPK9, PAM16, NDUFAF1, CCDC90B, FKBP3, TTC4, ARHGAP1,
SPAG4, DPM2, BOLA1, UBA3, SLC37A4, CDK2AP2, MCM5, MRPL23, NME3, CPSF4, IFT88, ATAD3A, POLD1, UFL1, UROS, FAAP100, TIMM8B, GSTK1, NSMCE4A, SPDL1, SQSTM1, FIBP, CASP8AP2, CCDC92, APEH,
URM1, CENPE, NUP62, ACY1, G0S2, RBFA, MCM7, HYI, MTCH2, LMCD1, CENPS-CORT, ZNF83, CYP26B1, GEMIN6, SNRNP25, KHDC4, EIF4ENIF1, PPP2R3B, ASL, GLB1L, PHYH, AGA, ERO1A, BTAF1, ERCC1,
PRPF4, CKM, ABCC2, ARAF, PRMT3, HAS2, MSRB1, TEDC2, DRAP1, BCKDK, PFAS, FTSJ1, SYMPK, CUEDC2, IMPDH2, GYS1, CAPRIN2, PDF, RSAD1, GFUS, AGAP4, ENOSF1, CIDEC, NIF3L1, MRPS33,
HMMR, MDC1, CDK1, TRIB3, ATRAID, DLGAP5, BLM, TRABD, VMP1, PYROXD1, MMD, SLC4A2, PIH1D1, SPATA20, SMIM5, CENPT, POLE2, ABLIM1, DLAT, PALB2, LAMTOR2, LAGE3, RBM47, BRMS1L, BRCA1,
ADISSP, ODF2, ADIRF, RAMP1, SIRT7, ZNF451, RMDN1, S100P, CRISPLD2, DECR2, FMOD, FARSA, RAB20, HADH, TMEM208, GINS1, DUSP3, LACTB2, SERPINB1, F3, GATB, PTGES2, CHAF1A, MRPL57, GPS1,
UCKL1, METTL1, SSNA1, TALDO1
